# Cortex RNA M3 Module (Brown) PMID26900923

Organism: Mus musculus
Source: Enrichr library HDSigDB Mouse 2021
Set type: gene signatures collected for Huntington's disease research
Resource: https://www.hdinhd.org/

Genes (13):
Aadac Agxt Alb Cyp1a2 Ddx3y Fabp1 Fgb Hnf4a Kdm5d Orm1 Ugt3a2 Uroc1 Uty

Study: PMID:26900923
